CPC019 VCAP 6H-BRD-K31856043-10.0
Homo sapiens, Enrichr library LINCS L1000 Chem Pert

Set type: genes differentially expressed after treatment with a drug or compound
Resource: https://clue.io/

Up-regulated or higher (24):
ADAMTS7, ADH5, ANGEL2, ASRGL1, BTN2A1, C5, CA6, CACYBP, CASP10, CBLL1, CCL25, COX7A2, CRTC3, CRY2, DSG2, EDEM2, EIF1AX, ENSA, JUN, MNAT1, NOTCH1, PLXDC1, PRB1, RBM15B

Down-regulated or lower (8):
- LMX1B (LIM homeobox transcription factor 1 beta)
- CTRB2 (chymotrypsinogen B2)
- HTATSF1 (HIV-1 Tat specific factor 1)
- ADRA1A (adrenoceptor alpha 1A)
- CDKN2A (cyclin dependent kinase inhibitor 2A)
- LOX (lysyl oxidase)
- IL16 (interleukin 16)
- INO80B (INO80 complex subunit B)
